Organism: Homo sapiens
Source: Enrichr library RNAseq Automatic GEO Signatures Human
Set type: genes differentially expressed between conditions of a GEO RNA-seq study

Up-regulated or higher (250):
ACKR3, ADAMTS1, ADGRD1, ADGRL2, ADGRV1, ADRA2A, AHR, AKAP9, AQP12A, AQP12B, ARHGAP10, ARHGEF26, ARMCX4, ASPH, ASPM, ATP2B1, BICD1, BNC2, BRCA2, BRDT, BST2, BZW1, C1QTNF3, CA8, CADPS2,
CAMK2N1, CCDC112, CCDC18, CCDC93, CCNE2, CCNYL1, CDK8, CENPE, CENPF, CEP112, CEP290, CEP78, CHD1, CHORDC1, CHRNA4, CIP2A, CLEC2L, CLEC7A, CMYA5, CNTLN, COL2A1, COLEC12, CREB3L2, CRYBG3, CUL3,
CWH43, CXorf49, CXorf49B, CYTH3, DAPL1, DCAF13, DDX18, DDX3X, DENND1B, DHX29, DHX36, DNAH8, DNAJC10, DNAJC2, DNTTIP2, DOCK10, DOCK3, DOCK7, DOK6, DSEL, EEA1, EFNB2, EGFR, ELMOD1, ENC1,
ENPP1, EPHA3, ESF1, FAM13B, FAT1, FBXL17, FKBP14, FOXN4, GAREM1, GCLC, GLMN, GLRX2, GOLGA4, GOLGA6L5P, GOLIM4, GORASP2, GPC6, GRIN3A, GSTA1, GUCY1A1, GUCY1A2, GULP1, HNRNPDL, HSPB8, IGFBP3,
IKZF3, INTS8, KCNJ9, KIF14, KIF20B, KIF28P, KLHL42, KNL1, KRT16, LINC03041, LONRF2, LRIG3, LRRN1, LTV1, LUZP2, MAGEA1, MAP3K5, MAPK10, MCTP1, MECOM, MEF2C, METTL8, MIOS, MME, MPHOSPH10,
MSMO1, MSX2, MTERF3, MYRIP, NAA16, NAALAD2, NCKAP5, NES, NETO1, NLGN1, NOC3L, NOP58, NR2F1, NSRP1, OAZ3, OPRK1, OR51E1, OTUD3, OTUD4, PABPC5, PAG1, PALMD, PARD3B, PDE6B, PEX5L,
PGR, PIK3R1, PKIB, PKP4, PLCH1, PLK2, PLP1, PLPPR1, PMFBP1, POLR3G, PPAT, PPFIA2, PRMT9, PTPN13, PTPRK, PUS7, PZP2P, RAD50, RAI14, RASSF8, RBM3, RCAN3, RGPD6, RIF1, RIOK1,
RIOX2, RIPK2, RNF43, RNF6, ROBO1, ROCK1, RORB, RP11-32B5.1, RP11-382M14.1, RP11-402P6.12, RP11-402P6.15, RP11-402P6.9, RP11-810K23.10, RP11-810K23.9, RRP15, SACS, SEPTIN11, SERPINI1, SGO2, SGPP2, SHISA9, SLC16A1, SLC16A14, SLC19A2, SLC22A3,
SLC30A1, SLC38A1, SLC39A8, SMC3, SPAG1, SPRY1, SQLE, STAC, STXBP5L, SULT2B1, SYNCRIP, SYTL2, TENM2, TFF2, TGFBR3, TLL1, TMEM117, TMEM184C, TNC, TNS1, TPR, TRPM5, TRPS1, TSEN2, TSPAN5,
TTPA, TXK, UGT2B10, UGT2B11, UGT2B15, UGT2B17, URI1, USP45, USP47, UTRN, VIPR2, WNT5A, XRCC2, XX-CR54.1, ZC3H12B, ZFY, ZNF124, ZNF146, ZNF583, ZNF682, ZNF700, ZNF704, ZNF721, ZNF749, ZNF765

Down-regulated or lower (250):
ABCC11, ABCC12, ABCC8, ABTB1, AC007325.2, AC255361.1, ACAA2, ADAMTS13, ADCY1, ADPRHL1, ADRA2C, AGT, AHNAK2, AK7, ALS2CL, AMHR2, ANKRD34B, ARNT2, ASB2, ASCL2, ATP11A, ATP1A3, B3GALT4, BAIAP3, BBC3,
BCAS1, BEND4, BEND7, BEX5, BMPR1B, BRSK2, C2, C2orf72, C3orf70, CA4, CACNA1H, CAMK1D, CAMK2B, CBX7, CDC14B, CDKN1A, CDKN1C, CECR2, CEL, CENPN, CFAP43, CHRNA2, CHST11, CHST2, CKB,
CKMT1B, CNTNAP2, COL13A1, COL6A2, CPNE2, CRIM1, CTSD, CYP11A1, CYP2S1, DAAM2, DBP, DDIT4, DHRS3, DIP2C, DIRAS1, DLX1, DNMT3A, DOC2A, DTNA, DUSP4, EFCAB12, ELFN2, ENTREP2, EPB41L3, ESPN,
FBLN2, FGFR1, FGFR3, FIBCD1, FKBP9, FLNB, FOXD1, FSD1, FTH1, FUZ, G6PD, GALNT14, GASK1A, GDF15, GFPT2, GJC1, GLI2, GLP2R, GNAI1, GNAL, GNAO1, GNG4, GNG7, GPR27, GREB1,
GSDME, GYG2, HES2, HLA-DMB, HMGCL, HOMER2, HPCAL4, HRK, HS1BP3, IGF1R, IQGAP2, IRS2, ITGB4, KCND3, KCNH2, KCNQ1, KIF1A, KIRREL1, KLF13, KRT19, LAMC3, LCP1, LDLRAD1, LDOC1, LHPP,
LMO2, LRP1, LTBP1, MACROH2A2, MAGED4, MAGED4B, MAP1B, MAPT, MAST1, MB, MBOAT2, MDK, MERTK, MFGE8, MSI1, MXRA7, MYBPC1, MYO1B, MYRF, NEU1, NEURL1B, NFASC, NFATC4, NMNAT2, NOS3,
NPR3, NTN1, NXN, OGDHL, OPRL1, PAX1, PDE2A, PDGFRB, PGBD5, PGC, PLA2G4D, PLAAT3, PLEKHB2, PMEPA1, POU3F3, PPIC, PPP1R1B, PPP4R4, PRIMA1, PRKCD, PRKCH, PRR15L, PRR36, PRSS12, PSCA,
PTCH1, PTP4A3, PXDC1, PXDN, RAB3B, RAB6C-AS1, RASSF2, RASSF4, RBKS, RBM24, RBM47, RBPMS2, RELN, RIMBP3C, RIMS3, RIMS4, RNF152, RP13-492C18.2, RSPO4, RTL5, S100A14, SCAMP5, SCD5, SCN4B, SCUBE1,
SEPTIN3, SERPINE2, SERPINF2, SEZ6L2, SH3RF3, SIGLEC1, SIPA1L2, SLC25A48, SLC29A4, SLC36A1, SLC43A1, SLC45A3, SMOC2, SNN, SPATA18, SPDEF, ST6GAL1, STAT2, STK39, SUMF2, SUSD2, SUSD4, SYCE3, SYT13, SYT17,
TAFA4, TESC, TLL2, TMEM179, TMEM63A, TMEM63B, TMT1B, TNIK, TNNT1, TOX2, TP53I11, TRAPPC6A, TRIM54, TTC39A, TUBB4A, UNC80, VAX1, VEGFA, VSIG10L, VWA2, ZNF217, ZNF385B, ZNF467, ZNF516, ZNF671

Gene set: Lncrna-Pcat1 Independent Lncap Lncap-Ai GSE124519 1
Study: GSE124519
